Organism: Homo sapiens
Source: BioGRID ORCS
Library: Bassik Human CRISPR Knockout Library (CRISPRn, knockout, Cas9)
Format: Pool, positive and negative selection
Genes scored: 19863
Analysis: Phenotype scores based on log2 fold enrichments
Hit criterion: Score.1 (T-score) < -2.5 OR Score.1 (T-score) > 2.5
Study: Han K (2020), PMID 32238925

Hits (167):
- GATA3: T-score -6.51
- TBL1XR1: T-score -5.8
- USP7: T-score -5.73
- ATXN7L3: T-score -5.13
- SLC35B2 (solute carrier family 35 member B2): T-score -4.98
- NUFIP2: T-score -4.79
- ZMYM3: T-score -4.76
- RPS5: T-score -4.5
- CBFB: T-score -4.49
- RPS12: T-score -4.39
- CNOT9: T-score -4.24
- NF2: T-score -4.23
- MAPK14 (mitogen-activated protein kinase 14): T-score -3.97
- MRPL57: T-score -3.96
- CHD7: T-score -3.9
- DDX39B: T-score -3.88
- MRGBP (MRG domain binding protein): T-score -3.8
- BAP1: T-score -3.69
- URGCP-MRPS24: T-score -3.69
- NUP155: T-score -3.64
- AC011997.1: T-score -3.59
- H2AC20 (H2A clustered histone 20): T-score -3.58
- EIF4E2: T-score -3.51
- PIGY: T-score -3.5
- DDX10 (DEAD-box helicase 10): T-score -3.45
- CITED2: T-score -3.44
- SARS1: T-score -3.42
- NDUFB10: T-score -3.35
- RPL10A: T-score -3.33
- OR2J1: T-score -3.33
- NOP56: T-score -3.28
- H2AC12: T-score -3.28
- H1-5 (H1.5 linker histone, cluster member): T-score -3.27
- DNAJC9: T-score -3.26
- MDGA1: T-score -3.26
- TSPYL2: T-score -3.25
- GSTA5: T-score -3.19
- SOS1: T-score -3.17
- RAD51AP2: T-score -3.17
- LTO1: T-score -3.16
- NCOR1: T-score -3.12
- PUF60: T-score -3.11
- VPS52: T-score -3.1
- PHIP: T-score -3.08
- RPS19BP1: T-score -3.07
- CRAMP1: T-score -3.05
- NPLOC4: T-score -3.02
- ERCC2: T-score -3.01
- HSD17B10: T-score -3.01
- MET: T-score -3
- PHF6: T-score -3
- CENPL: T-score -2.95
- UROS: T-score -2.94
- IER3: T-score -2.94
- POLE: T-score -2.92
- SEC62: T-score -2.92
- FECH: T-score -2.91
- RPL34: T-score -2.9
- SIRT6: T-score -2.88
- SNU13: T-score -2.87
- BAG6: T-score -2.86
- METTL9: T-score -2.85
- ALKBH5: T-score -2.85
- RB1: T-score -2.84
- PLXNB2: T-score -2.84
- H1-3: T-score -2.82
- HSP90AB1: T-score -2.82
- FAM50A: T-score -2.82
- SLC25A26: T-score -2.82
- BLTP2: T-score -2.81
- MYCBP2 (MYC binding protein 2): T-score -2.8
- SMAD4: T-score -2.79
- ABHD16A: T-score -2.78
- COG1: T-score -2.78
- H2AC17 (H2A clustered histone 17): T-score -2.77
- BTBD9: T-score -2.77
- SDHB: T-score -2.76
- TLN1: T-score -2.76
- NDUFAF3: T-score -2.76
- METTL16: T-score -2.76
- MEI4: T-score -2.76
- DNM1L: T-score -2.75
- RP11-1102P16.1: T-score -2.75
- IGKV1D-43: T-score -2.73
- MYBPHL: T-score -2.72
- LINC02912 (long independently transcribed non-coding RNA 2912): T-score -2.71
- UFL1: T-score -2.7
- PPIL3: T-score -2.7
- LA16C-431H6.6: T-score -2.7
- AL645730.2: T-score -2.68
- PSMB3: T-score -2.67
- PRICKLE4: T-score -2.67
- DHX29: T-score -2.67
- AASDHPPT: T-score -2.67
- TM2D2: T-score -2.67
- CCDC167: T-score -2.67
- ADSS2: T-score -2.66
- PIGC (phosphatidylinositol glycan anchor biosynthesis class C): T-score -2.66
- SLC26A8: T-score -2.66
- PFDN2: T-score -2.65
- BTAF1: T-score -2.65
- GPR137: T-score -2.65
- ATP6V1C1: T-score -2.64
- BANK1: T-score -2.64
- CPD: T-score -2.63
- SRF: T-score -2.63
- COPS2: T-score -2.63
- HAAO: T-score -2.63
- TBC1D3C: T-score -2.63
- TAPT1: T-score -2.62
- CDK1: T-score -2.61
- RRM1: T-score -2.61
- OR2B2: T-score -2.6
- TRAF7: T-score -2.6
- WWTR1: T-score -2.59
- FZR1: T-score -2.59
- KLF16: T-score -2.59
- NFYA: T-score -2.58
- MAPK7: T-score -2.58
- TK1: T-score -2.56
- FBXO11: T-score -2.56
- CDKN1A: T-score -2.55
- NMD3: T-score -2.55
- PPIL1: T-score -2.55
- HLA-DQB1: T-score -2.54
- FIGN: T-score -2.54
- INAFM1: T-score -2.54
- RPS18: T-score -2.53
- DGKD: T-score -2.53
- DCAF5: T-score -2.53
- TYMS: T-score -2.52
- CD300LF: T-score -2.52
- MTF1: T-score -2.51
- XPO5: T-score -2.51
- RALGAPB (Ral GTPase activating protein non-catalytic subunit beta): T-score 2.51
- RBMS2: T-score 2.55
- APOBEC4 (apolipoprotein B mRNA editing enzyme catalytic polypeptide like 4): T-score 2.55
- RP11-167N24.6: T-score 2.55
- OR4K2: T-score 2.56
- IL1RAP: T-score 2.57
- CUL5: T-score 2.57
- YTHDF3: T-score 2.61
- ACTR2: T-score 2.67
- GOLGA8G: T-score 2.68
- KMT2D: T-score 2.7
- MIB1 (MIB E3 ubiquitin protein ligase 1): T-score 2.76
- CHEK1: T-score 2.77
- CCDC22: T-score 2.78
- AC008948.1: T-score 2.83
- ZIC2: T-score 2.87
- TNFSF12-TNFSF13: T-score 2.93
- ZNF519: T-score 2.95
- TOMM5: T-score 2.95
- AIDA: T-score 3
- ARPC2: T-score 3.01
- KRIT1: T-score 3.05
- SEPSECS (Sep (O-phosphoserine) tRNA:Sec (selenocysteine) tRNA synthase): T-score 3.09
- PRDX6: T-score 3.17
- KDM6A: T-score 3.29
- AIP: T-score 3.35
- RFX7: T-score 3.35
- YWHAE: T-score 3.4
- HIKESHI: T-score 3.7
- RHOA: T-score 3.82
- MAU2: T-score 3.98
- SOCS3: T-score 4.16
- CDC50A: T-score 4.55

Screen: Response to KRAS inhibitor in spheroid growth conditions in NCI-H23, ARS-853|3D spheroid growth 5.0 µM
The authors grew cells on low attachment plates to allow for 3D spheroid growth which more closely mimics the tumor environment|KO of genes with a positive T-score results in increased resistance to the KRAS inhibitor. KO of genes with a negative score  results in increased sensitivity to the KRAS inhibitor.
Cells: NCI-H23 (Lung Adenocarcinoma Cell Line)
Setup: Drug Exposure, 21 Days, ARS-853|3D spheroid growth 5.0 µM
Phenotype: response to chemicals
